Gene set: Pyridoxine (hydrochloride)_Panc 03.27
Species: Homo sapiens
Database: Harmonizome dataset Tahoe Therapeutics Tahoe 100M Perturbation Atlas
Description: Pyridoxine (hydrochloride) perturbation in Panc 03.27 cell line (Tahoe Therapeutics)
Set type: drug perturbation
Association: gene-drug perturbation associations by differential expression of gene following drug perturbation
Measurement: gene expression by RNA-seq

Increased expression (100):
- GAPDH (glyceraldehyde-3-phosphate dehydrogenase)
- LAMA4 (laminin subunit alpha 4)
- HSP90AB1 (heat shock protein 90 alpha family class B member 1)
- MUC16 (mucin 16, cell surface associated)
- HSP90AA1 (heat shock protein 90 alpha family class A member 1)
- DCBLD2 (discoidin, CUB and LCCL domain containing 2)
- ITGA2 (integrin subunit alpha 2)
- C3 (complement C3)
- PCLO (piccolo presynaptic cytomatrix protein)
- MKI67 (marker of proliferation Ki-67)
- TOP2A (DNA topoisomerase II alpha)
- MX1 (MX dynamin like GTPase 1)
- SIPA1L1 (signal induced proliferation associated 1 like 1)
- MACF1 (microtubule actin crosslinking factor 1)
- APLP2 (amyloid beta precursor like protein 2)
- STAT1 (signal transducer and activator of transcription 1)
- DST (dystonin)
- DSPP (dentin sialophosphoprotein)
- MAL2 (mal, T cell differentiation protein 2)
- CALM2 (calmodulin 2)
- SPTBN1 (spectrin beta, non-erythrocytic 1)
- TNFRSF21 (TNF receptor superfamily member 21)
- SRRM2 (serine/arginine repetitive matrix 2)
- CCNL1 (cyclin L1)
- HUWE1 (HECT, UBA and WWE domain containing E3 ubiquitin protein ligase 1)
- TXNRD1 (thioredoxin reductase 1)
- HIVEP2 (HIVEP zinc finger 2)
- ENO1 (enolase 1)
- RASAL2 (RAS protein activator like 2)
- ARHGAP26 (Rho GTPase activating protein 26)
- THBS1 (thrombospondin 1)
- CTNNB1 (catenin beta 1)
- VMP1 (vacuole membrane protein 1)
- IFI27 (interferon alpha inducible protein 27)
- FHIT (fragile histidine triad diadenosine triphosphatase)
- ITGA6 (integrin subunit alpha 6)
- SLC38A2 (solute carrier family 38 member 2)
- AREG (amphiregulin)
- TXNIP (thioredoxin interacting protein)
- TGM2 (transglutaminase 2)
- FLNA (filamin A)
- CD44 (CD44 molecule (IN blood group))
- MYH9 (myosin heavy chain 9)
- NPM1 (nucleophosmin 1)
- EHF (ETS homologous factor)
- MACC1 (MET transcriptional regulator MACC1)
- ANK3 (ankyrin 3)
- CALR (calreticulin)
- IFI44L (interferon induced protein 44 like)
- DNAJC5 (DnaJ heat shock protein family (Hsp40) member C5)
- PCDH1 (protocadherin 1)
- LAMB1 (laminin subunit beta 1)
- ACTN1 (actinin alpha 1)
- HNRNPA1 (heterogeneous nuclear ribonucleoprotein A1)
- IMMP2L (inner mitochondrial membrane peptidase subunit 2)
- EEF2 (eukaryotic translation elongation factor 2)
- SMOC1 (SPARC related modular calcium binding 1)
- TPM3 (tropomyosin 3)
- IFIT1 (interferon induced protein with tetratricopeptide repeats 1)
- KPNA4 (karyopherin subunit alpha 4)
- IL6ST (interleukin 6 cytokine family signal transducer)
- NEDD4L (NEDD4 like E3 ubiquitin protein ligase)
- EIF5 (eukaryotic translation initiation factor 5)
- AHR (aryl hydrocarbon receptor)
- ASPM (assembly factor for spindle microtubules)
- EHBP1 (EH domain binding protein 1)
- ERC1 (ELKS/RAB6-interacting/CAST family member 1)
- TACSTD2 (tumor associated calcium signal transducer 2)
- GPHN (gephyrin)
- SET (SET nuclear proto-oncogene)
- SLC12A2 (solute carrier family 12 member 2)
- CENPF (centromere protein F)
- EFNA5 (ephrin A5)
- VPS13B (vacuolar protein sorting 13 homolog B)
- MX2 (MX dynamin like GTPase 2)
- CAPRIN1 (cell cycle associated protein 1)
- RNF213 (ring finger protein 213)
- KRT18 (keratin 18)
- DNAJB1 (DnaJ heat shock protein family (Hsp40) member B1)
- PRELID2 (PRELI domain containing 2)
- PLOD2 (procollagen-lysine,2-oxoglutarate 5-dioxygenase 2)
- TRIP12 (thyroid hormone receptor interactor 12)
- RPL21 (ribosomal protein L21)
- SLTM (SAFB like transcription modulator)
- IFIT2 (interferon induced protein with tetratricopeptide repeats 2)
- STK17B (serine/threonine kinase 17b)
- DTX3L (deltex E3 ubiquitin ligase 3L)
- BPTF (bromodomain PHD finger transcription factor)
- PNN (pinin, desmosome associated protein)
- HSPA8 (heat shock protein family A (Hsp70) member 8)
- IFIT3 (interferon induced protein with tetratricopeptide repeats 3)
- SFTPA2 (surfactant protein A2)
- RBMS2 (RNA binding motif single stranded interacting protein 2)
- NR3C1 (nuclear receptor subfamily 3 group C member 1)
- SGMS2 (sphingomyelin synthase 2)
- SMC1A (structural maintenance of chromosomes 1A)
- PLK2 (polo like kinase 2)
- ANXA1 (annexin A1)
- INPP4B (inositol polyphosphate-4-phosphatase type II B)
- RIMKLB (ribosomal modification protein rimK like family member B)

Decreased expression (100):
LAMB3, TPT1, PTMA, RPL35A, HMGA1, ACTG1, TMSB10, MYO6, TMSB4X, F3, FUT8, HLA-B, RPLP1, HERC4, HLA-E, RPL34, GPRC5A, NPEPPS, FTH1, TPM4, RPS6, KRT7, RPS8, RPS24, EIF1,
KLF5, NDRG1, RIOK3, GNAS, RPS19, KRT17, DLG1, ANXA2, KDM3A, UGCG, AGAP1, IGF2BP2, ARHGEF28, RPS29, EPS8, LDHA, MAML2, SYT14, WSB1, FOXO3, HSPA5, ZFAND3, SQSTM1, FNDC3B, MEF2A,
MBOAT2, WFDC2, RPL31, LMO7, RPL23, P4HA1, LOC112694756, SOX4, ATP1B1, DAPK1, MINDY2, SLC25A36, ARHGEF3, RPL37A, ARID4B, RPL37, RPL8, NUFIP2, RAB1A, DSG2, HLA-C, CD47, AHNAK, ASS1, RPL12,
LASP1, RPL30, KDM5B, JARID2, PRRC2C, C6orf132, RAB11FIP1, ERBIN, MAP3K13, RPL26, FN1, ERO1A, PDLIM5, RPS21, RPS23, ESYT2, CD2AP, ANKRD10, COPB2, ITGBL1, BACE2, KLF6, B2M, TAF1D, IGFBP3
